Organism: Homo sapiens
Source: Enrichr library RNAseq Automatic GEO Signatures Human
Set type: genes differentially expressed between conditions of a GEO RNA-seq study

Up-regulated or higher (250):
ABCB10, ABLIM1, ADAM8, ADGRF1, ADSS2, AHDC1, AK4, AKT1, ALDH1A3, ALKBH5, AMOT, ANKRD33B, ANKRD36BP1, ANLN, ANO1, ARF1, ARHGAP11B, ARHGAP26, ART2P, ASF1B, ATP5F1A, ATP5F1B, ATP5F1C, ATP5MC1, ATP5MC3,
ATP5PB, ATP5PO, AURKA, AURKB, BANF1, BARD1, BARX2, BIRC3, BIRC5, BMP3, BRCA2, BRI3BP, BUB1, C1orf35, C2CD2L, CACNG8, CANX, CAPN2, CARD11, CCDC150, CCNA2, CDC20, CDC6, CDCA7, CDK14,
CHAF1A, CIAO2A, CIT, CKS1B, COBL, COL16A1, COX7B, COXFA4, CPAP, CPNE7, CREB3L2, CREG2, CSTF3, CXCL6, CYC1, DHTKD1, DIPK2A, DLGAP5, DMXL2, DNAJA1, DPYD, E2F8, EFHD2, EI24, EIF5A,
EME1, ENO1, EPB41L4A, ERO1A, ESCO2, ESPL1, EXO1, EYA3, FAABTP, FAF1, FAM111B, FANCA, FANCI, FBF1, FBXO4, FEN1, FKBP4, FOXA1, GALNT5, GAPDH, GDA, GET1, GFM1, GINS1, GMFB,
GMNN, GOT2, GPI, GPSM2, H2AZ1, HIVEP3, HMGA1, HMGB2, HNRNPC, HSPA8, HSPE1, IARS2, ICOSLG, IDH3A, INCENP, ITGB1P1, ITGB3BP, JADE1, KIF18A, KIF20A, KIF2C, KIF4A, KIFC1, KLF12, KNTC1,
KRT8, LA16C-431H6.6, LBR, LDHA, LDHB, LIG1, LIPA, LMNB1, LRP8, LSM3, MAL2, MALL, MAP2K6, MAPRE2, MBNL3, MCM10, MCM3, MCM4, MCM5, MCM6, MEF2C, MKI67, MLKL, MPV17, MRPL23,
MRPS5, MRPS6, MSTO2P, MTDH, MTHFD1, MXRA5, NASP, NCAPD2, NCAPH, NDC1, NFIA, NMU, NRP2, NTRK2, NUP37, NUSAP1, ORC1, PAICS, PARP1, PARPBP, PCNA, PDE9A, PDIA6, PDZD8, PEG10,
PHB1, PHC3, PLK1, POLD1, POLD3, POLE, POLQ, PPARG, PPARGC1B, PRC1, PRDX3, PRMT5, PRPF19, PRPS2, PSTPIP2, PTP4A2, RACGAP1, RAD51AP1, RFC3, RHNO1, RSRC1, SACK1D, SAPCD2, SCARA3, SDCCAG8,
SEPTIN11, SF3B3, SFMBT2, SHCBP1, SLC43A3, SLC6A11, SLCO4A1, SLIRP, SLX9, SPARC, SPC25, SPDYE6, SRGAP3, SRP9P1, STARD7, STEAP2, STRAP, STT3B, SUCLG1, SUPT16H, SUV39H1, SYTL4, TACC1, TACC3, TBCE,
TCF19, TFAP4, TFDP1, TICRR, TIMCC, TIMM21, TIPIN, TM7SF3, TMEM14A, TOMM22, TP53I11, TRAP1, TROAP, TUBA1B, TUFM, TXNDC5, UBR7, VDAC1, VDAC3, VEPH1, VRK1, WDHD1, WDR76, ZC3H12A, ZNF692

Down-regulated or lower (250):
ADM, AFDN, AKAP12, AMTN, ANGEL2, AP000769.1, AP5Z1, APP, ARHGAP29, ARHGEF35, ARL4A, ARL8A, ASL, ATF3, ATG5, ATP10B, ATP6V1G1, ATP8B2, BAIAP2L1, BBOX1, BCAM, BCL2L1, BMP2, BPGM, BSDC1,
BTG1, C3orf52, CCDC28A, CCDC50, CCL2, CCNG2, CD164, CD24, CDK19, CDKN2B, CEP68, CICP27, CILP2, COL27A1, COL5A1, CORO6, CTSB, CTSL, CUX1, CYP1A1, DBN1, DCAF5, DCP1B, DCPH1, DDIT3,
DDX19B, DLGAP4, DLL1, DNAJB2, DNM1, DSE, DUSP14, DYNLT3, DZIP1, ECHDC1, EDIL3, EEF1A2, EIF4A2, ELK4, ELSPBP1, EYA2, FADS3, FBN2, FBXL20, FNIP2, FOSL2, FREM2, FRMD6, GABARAPL1, GAMT,
GINM1, GJA1, GNAI1, GOLGA1, GOLGA8B, GOPC, GPC4, GPNMB, GSE1, GTF2IP4, GTPBP2, HBP1, HBS1L, HDAC2, HECA, HEG1, HERPUD2, HINT3, IGF2R, IL17RD, ISL2, ITGB4, ITGB6, ITPRIP, IVD,
IVNS1ABP, JAG1, KCTD11, KDM5B, KDM6B, KDM7A, KIF3C, KLF9, KLHL12, KLHL24, KRCC1, LAMB3, LAMC2, LIMK2, LMBR1L, LRRIQ1, MAFK, MANBA, MAP1LC3B, MAP3K4, MARCKS, MARCKSL1, MARK1, MED23, MEIS3,
MFHAS1, MICALL1, MMP1, MMP13, MMP14, MYH10, MYO5C, N4BP1, NAGK, NAV1, NCOA7, NEDD4, NLRP1, NPC1, NPY1R, NR1D2, NRSN2, NUPR1, OSTM1, OTUD1, PALLD, PAX9, PCED1A, PCMT1, PCMTD1,
PERP, PEX13, PLCG1, PLD6, PNISR, PPP1R15A, PRDM1, PROCA1, PRR9, PSORS1C1, PTPN12, PTPN14, PUS10, RAB32, RAPGEF1, RCOR3, RECK, REEP1, RGL3, RHOB, RHOU, RIMKLB, RNF130, RNF146, RNF217,
ROBO1, RP11-1070B7.3, RP9P, RPS6KC1, RSAD2, RSPH3, SC5D, SCD, SECISBP2L, SERINC1, SERPINE1, SERPINI1, SIRPA, SLC35E2B, SLC38A2, SLC3A2, SLC4A3, SLC6A15, SLC6A9, SLC7A1, SLC7A5, SLC7A8, SLITRK6, SMAD7, SMAD9,
SNCA, SNX9, SPAG9, SRC, STX7, STXBP2, SWAP70, TAB2, TAF13, TAX1BP1, TBC1D15, TBP, TBX18, TCEAL9, TCHHL1, TEAD2, THSD1, TINAGL1, TM2D1, TMC1, TMEM181, TMPRSS11E, TNKS2, TPST1, TRPC4AP,
TSPYL5, TSTD2, UBE2H, UBE2Q2, UGT1A6, ULK1, VANGL2, VMP1, WASF1, WASHC3, WHRN, WNT5A, WNT5B, WTAP, XPR1, YPEL5, ZBTB10, ZC3H11A, ZFAND3, ZFAND5, ZFYVE1, ZNF189, ZNF503, ZNF506, ZNF7

Gene list: Form Jarid2 Required Keratinocytes GSE102116 1
Study: GSE102116
